# BRD-K49865102_PD-0325901_MDAMB231_3_h_3.33_um

Organism: Homo sapiens
Source: Harmonizome dataset LINCS L1000 CMAP Signatures of Differentially Expressed Genes for Small Molecules
Set type: small molecule perturbation
Association: gene-small molecule associations by differential expression of gene following small molecule perturbation
Measurement: gene expression by L1000 assay

Increased expression (73):
1060P11.3, ACKR3, ACTA1, ADAMTS1, AEBP1, ALDOC, ARID5B, ASS1, BAMBI, BHLHE41, C3, CD200, CD24, CDKN1B, CEMIP, CFD, CKM, CLIC5, CLU, COL1A1, CTSK, DLK1, EFNA1, EPAS1, FCGBP,
FZD7, GAS1, GATA6, GLUL, GPNMB, HILPDA, HSPB8, ID3, IL1RN, ISLR, ISYNA1, KANK1, KIF5C, KLK10, KLK11, KLK6, LPL, MB, MFAP5, MMP3, MUC16, MYH2, NOL3, NUPR1, PCOLCE,
PEX11A, PPL, PPP1R3C, PTGDS, RAB25, RARRES1, RPS6KA2, S100A1, SCYL3, SDC2, SERPINA5, SFRP4, SLC11A2, SORL1, SOX4, SPRR3, SYNE2, TCF4, TMT1A, TNS1, TRAF3IP2, UBR7, VPS28

Decreased expression (90):
PLAT, AMIGO2, GLIPR1, GNAI1, CRISP3, PTPRN2, DUSP4, PHLDA1, ADH1B, MEOX2, EPHA2, AZGP1, TRA2A, DUSP6, PHLDA2, ADRB2, LEPR, STX1A, IER3, SPRY2, KCNN4, AREG, AGR2, F2RL1, FABP4,
CD44, MYC, CBR3, SOX9, ADORA2B, GPM6B, EPHA3, EGR3, ETV1, RBM3, PLK2, PIP, HBEGF, SLIT2, MICAL2, MBP, PNMA2, JUN, NAV3, G0S2, HMGA2, ADAM28, TFF3, FOSL1, TRDV3,
KLF6, DCBLD2, FOLR1, TSC22D2, TFPI2, ARPP19, INHBA, IGF2BP3, MAP1B, TRIB3, KLF10, SPRY4, ITGBL1, EMP1, TSPAN12, TM4SF1, DDIT3, MARCKS, MCL1, MAFF, LGALS3BP, EMP3, UGCG, SLC3A1, CHN1,
THBS1, TUBB2A, SMURF2, PMAIP1, CCN3, TRD, FKBP1A, ZFP36L1, CCND1, MIR22HG, TLR4, SLC35G2, CD36, SOX11, SRSF7
